Phenytoin (sodium)_BT-474
Homo sapiens, Harmonizome dataset Tahoe Therapeutics Tahoe 100M Perturbation Atlas

Phenytoin (sodium) perturbation in BT-474 cell line (Tahoe Therapeutics)

Set type: drug perturbation
Association: gene-drug perturbation associations by differential expression of gene following drug perturbation
Measurement: gene expression by RNA-seq

Increased expression (100):
ACACA, SRCIN1, CEP250, CATSPERB, CLTC, HMGCS1, THSD4, MYH9, ITCH, TRPS1, PTK2, NEDD4L, SCD, PMEPA1, ASPH, SHANK2, ACSS2, EHMT1, SEPTIN9, AGAP1, KRT7, ABCC3, PRRC2B, LASP1, NCOA6,
FASN, MLPH, HSPA8, PLEC, MYO5B, ZBTB20, DENND1A, VMP1, CCND1, ZMYND8, GSE1, IGFBP5, TRAPPC9, MACROD1, GRB10, AHNAK, DNAH14, MLLT6, CDK12, LRRC59, EEF2, ORMDL3, ITGA3, PTPRK, ACTG1,
INPP4B, POTEF, KMT2C, PGK1, PBX1, TTC6, AGO2, TNFAIP2, PTPRN2, ATXN1, SMYD3, DYNC1H1, KIF16B, PRKCA, MYO6, VCP, RPS6KB1, DIP2B, HDLBP, ENO1, COBL, ZHX2, VIPR2, FADS2, KRT18,
MCL1, GALNT10, NCOA2, ZFAND3, ITPR1, TNIK, BCAR3, SRRM2, ANKRD11, ESRP1, HECTD1, HS6ST2, TUBB, LOC112694756, PARD3, NCOR2, KRT86, TENM4, KIF1A, GNPDA1, GMDS, DDX17, EGFR, MIPOL1, ANXA2

Decreased expression (100):
- RPL23 (ribosomal protein L23)
- HSP90AA1 (heat shock protein 90 alpha family class A member 1)
- PTMA (prothymosin alpha)
- RPL19 (ribosomal protein L19)
- HSPA5 (heat shock protein family A (Hsp70) member 5)
- MDM2 (MDM2 proto-oncogene)
- TPT1 (tumor protein, translationally-controlled 1)
- TMSB10 (thymosin beta 10)
- RNF19A (ring finger protein 19A, RBR E3 ubiquitin protein ligase)
- WSB1 (WD repeat and SOCS box containing 1)
- MT2A (metallothionein 2A)
- NCOA7 (nuclear receptor coactivator 7)
- S100A8 (S100 calcium binding protein A8)
- NAMPT (nicotinamide phosphoribosyltransferase)
- HSP90B1 (heat shock protein 90 beta family member 1)
- GAPDH (glyceraldehyde-3-phosphate dehydrogenase)
- RPL35A (ribosomal protein L35a)
- RPS12 (ribosomal protein S12)
- S100A9 (S100 calcium binding protein A9)
- UGCG (UDP-glucose ceramide glucosyltransferase)
- RPS19 (ribosomal protein S19)
- RPS6KA3 (ribosomal protein S6 kinase A3)
- RPLP1 (ribosomal protein lateral stalk subunit P1)
- ANKRD12 (ankyrin repeat domain 12)
- CCNI (cyclin I)
- RPL12 (ribosomal protein L12)
- RPL26 (ribosomal protein L26)
- SERPINB4 (serpin family B member 4)
- SLC38A1 (solute carrier family 38 member 1)
- CCNL1 (cyclin L1)
- TXNRD1 (thioredoxin reductase 1)
- NT5C2 (5'-nucleotidase, cytosolic II)
- B2M (beta-2-microglobulin)
- RPS6 (ribosomal protein S6)
- TMEM165 (transmembrane protein 165)
- RPS24 (ribosomal protein S24)
- STAT1 (signal transducer and activator of transcription 1)
- CD55 (CD55 molecule (Cromer blood group))
- KIAA1217 (KIAA1217)
- PFDN4 (prefoldin subunit 4)
- ARL6IP1 (ARL6 interacting reticulophagy regulator 1)
- RBM25 (RNA binding motif protein 25)
- ARID4B (AT-rich interaction domain 4B)
- RBM39 (RNA binding motif protein 39)
- ELL2 (elongation factor for RNA polymerase II 2)
- FBXL20 (F-box and leucine rich repeat protein 20)
- MTUS1 (microtubule associated scaffold protein 1)
- RPS27A (ribosomal protein S27a)
- IFIT2 (interferon induced protein with tetratricopeptide repeats 2)
- YWHAB (tyrosine 3-monooxygenase/tryptophan 5-monooxygenase activation protein beta)
- PDIA3 (protein disulfide isomerase family A member 3)
- NTN4 (netrin 4)
- PPM1D (protein phosphatase, Mg2+/Mn2+ dependent 1D)
- ZNF292 (zinc finger protein 292)
- S100A14 (S100 calcium binding protein A14)
- EHF (ETS homologous factor)
- GRB7 (growth factor receptor bound protein 7)
- KLF6 (KLF transcription factor 6)
- CSNK1A1 (casein kinase 1 alpha 1)
- NRIP1 (nuclear receptor interacting protein 1)
- HIF1A (hypoxia inducible factor 1 subunit alpha)
- NCOA3 (nuclear receptor coactivator 3)
- RPL37A (ribosomal protein L37a)
- S100A7 (S100 calcium binding protein A7)
- COXFA4 (cytochrome c oxidase associated subunit FA4)
- OSMR (oncostatin M receptor)
- HMGB1 (high mobility group box 1)
- CALM2 (calmodulin 2)
- BASP1 (brain abundant membrane attached signal protein 1)
- TRA2A (transformer 2 alpha homolog)
- USP53 (ubiquitin specific peptidase 53)
- TRMT112 (tRNA methyltransferase activator subunit 11-2)
- ARIH1 (ariadne RBR E3 ubiquitin protein ligase 1)
- CTNNB1 (catenin beta 1)
- RHPN2 (rhophilin Rho GTPase binding protein 2)
- MYL12B (myosin light chain 12B)
- RARRES1 (retinoic acid receptor responder 1)
- SEMA3C (semaphorin 3C)
- YBX3 (Y-box binding protein 3)
- RIOK3 (RIO kinase 3)
- IRF2BP2 (interferon regulatory factor 2 binding protein 2)
- TSC22D2 (TSC22 domain family member 2)
- DLG1 (discs large MAGUK scaffold protein 1)
- RPL9 (ribosomal protein L9)
- PHLDB2 (pleckstrin homology like domain family B member 2)
- HLA-B (major histocompatibility complex, class I, B)
- UQCRB (ubiquinol-cytochrome c reductase binding protein)
- KITLG (KIT ligand)
- ELF3 (E74 like ETS transcription factor 3)
- MATR3 (matrin 3)
- SERF2 (small EDRK-rich factor 2)
- ERBB2 (erb-b2 receptor tyrosine kinase 2)
- USP3 (ubiquitin specific peptidase 3)
- FNDC3B (fibronectin type III domain containing 3B)
- ENAH (ENAH actin regulator)
- RNF24 (ring finger protein 24)
- TNFAIP8 (TNF alpha induced protein 8)
- EIF5B (eukaryotic translation initiation factor 5B)
- FBXO32 (F-box protein 32)
- RPS27 (ribosomal protein S27)
